Organism: Homo sapiens
Source: Harmonizome dataset Carcinogenome Chemical Perturbation Carcinogenicity Signatures
Set type: small molecule perturbation
Association: gene-small molecule perturbation associations by differential expression of gene following small molecule perturbation
Measurement: gene expression by L1000 assay

Increased expression (68):
CIAO3 NUDT9 ATP11B RPL39L DHX29 PNKP MYLK ETS1 LCN2 VPS51 ANO1 TESK1 TARBP2 WASF3 B4GALT7 SFTPB SEC13 NOSIP PSMB8 MLLT11 CASZ1 PTOV1 SMARCD2 OR10H1 TMEM243
CHRNG SGF29 EPN2 GNAI2 PAFAH1B3 ETAA1 RRAS CRELD1 SLC27A5 MCRS1 SCYL3 CD79B RNF220 GSTO1 POLL PYCR1 FAM114A1 KCNF1 DECR2 SPG21 MCM3 ANTKMT GTF2IRD1 CXCL2 CTSL
PMF1-BGLAP TBCB PEF1 SLC35C1 TMED1 TBC1D19 VPS54 UBFD1 PCBP3 VCP PPP4C FHL2 LCMT1 DNMT3A MRPS15 MYBPC3 MYBL2 B3GAT1

Decreased expression (43):
LDHD, IARS2, SLC7A5, CCDC86, SLC35F2, CDC20, NGRN, COG2, FABP5, YTHDF1, HEATR1, CAB39, GDF15, G3BP1, PPP2R5E, LSM5, ZNF586, FBXL12, PLEKHJ1, TM9SF3, FBXL6, RCOR3, MIDEAS, LAPTM4B, MED31,
RNF146, SEMA4D, SLC43A3, FAM114A2, MYC, CPSF7, OXA1L, BAG2, RNF4, MLC1, DAAM2, DNMT1, LCP2, PTPN7, CPB1, CHIC2, CBLL1, ANKRD10

Gene set: CRCGN013_HEPG2_24H:G02
choline chloride 20.1 um perturbation at 24 h in HEPG2 (Carcinogenome)
